Gene set: methylprednisolone 6741 rat GSE490 sample 3670
Species: Rattus norvegicus
Database: Enrichr library Drug Perturbations from GEO
Study: GSE490
Set type: genes differentially expressed after treatment with a drug or compound
Resource: http://www.ncbi.nlm.nih.gov/geo/

Up-regulated or higher (270):
Zfp36l1, Rpl7a, Usp19, Psma3, Psme4, Grb14, Cpt2, Rps11, Rpl18a, Mtdh, Atp5pf, Acadl, Gabarap, Pdlim3, Txn2, Ptp4a1, Tsc22d1, Klhl41, RGD1562378, Psmc2, Ubr5, Ivd, Tmem255b, Psmb2, Hsp90ab1,
Pdap1, Ndrg2, C1qb, Ankrd1, Atp2a1, Cst3, Urgcp, Gstm7, Huwe1, Cidea, Mt1a, Tmed10, Pygm, Mx1, Rab7a, Atp5pd, Ndufb10, Igf2, Psma6, Rps21, Pcbp4, Casq1, Slfn2, Ucp2, Gaa,
Gyg1, Rrad, Pmp22, Flot1, Sult1a1, Nupr1, Dars1, Psmb1, Plpp1, Ca3, Acadvl, Hspa1b, Psmd11, Higd2a, Dnaja2, Ppp1r2, Thbs4, Pnrc1, Mrpl45, Cyp27a1, Cops7a, Use1, Rraga, Hnrnpu, Hsp90aa1,
Slc3a2, Slc41a3, Psmd2, Rpl15, Gpx3, Fabp3, Eef1a2, Uba52, Nsfl1c, Txnip, Eif4ebp1, Lpl, Ssr3, Rab5b, Cpt1b, Rsad2, Hspa8, Gstm2, Ptms, Ppp2ca, Rheb, Cd36l1, Ppp2cb, Cox8b, Nol3,
Ccng1, Lims1, Sirt2, Nnt, Ifitm3, Apoe, Snrnp70, Ywhah, Hspa1a, Des, Itga1, Mapk14, Mybpc2, Rpl17, Rps14, Cxcr4, LOC100361879, Gapdh, Bckdha, Ginm1, Ubc, Ctsl, Psmb4, Gnpat, Rps9,
Ndufs7, Ctsd, Cd36, Slc6a8, RT1-T24-4, Rplp0, Hibadh, Pmepa1, Ech1, Ppp1cb, Sdc4, Myh7, Flnc, Ctss, Ndufa3, Ckmt2, Acy1, Schip1, Hgs, Psma1, Rpl23, Capns1, Selenop, Eif2b4, Litaf,
Psmc5, Fcgr2al1, Cbfb, Hadhb, mt-Cytb, Atp1a2, Sod1, Lgals3, Klc1, Myl11, Tom1l2, Mx2, Igfbp6, Got1, mt-Co2, Psma5, Ndufb4, Rpl17-ps1, Pdha1, Ckm, Psap, Mybpc1, Idh3g, Nxf1, Ube2j2,
Prdx2, Psmb3, Slc2a4, Psmd4, Grina, G0s2, Rab10, Dnajb5, Bckdhb, Hadha, Cxcr1, Ppp2r5a, Map1lc3a, Nrbp1, Actn2, Dgat1, Pkm, Aldh1a1, Vcp, Psmc4, RT1-CE16, Csrp3, Ndufv3, Rps19, Map1lc3b,
Eif4a2, Lmna, Plaa, Mmp14, Glul, Hdlbp, Acadm, Cox6b1, Vps4a, Gnas, Hspb1, Cryab, Orai1, Mt2, Dynlrb1, Rab11fip3, Tnnc2, Rabac1, Ybx3, Rpl19, Serping1, Lyz2, Eif5b, Npepps, Nucleolin,
Klhdc3, Cox5a, Lox, Ctbp1, Rpl5, Cluh, Rnase4, Psma7, Atp6v0c, Acta1, Rpl35, Eci1, Psmd1, Eif2s1, Cnbp, Psmc1, Acaa2, Tmsb4x, Trim54, Psmc3, Myf6, Kank2, Capn2, Ubxn1, Xdh,
Oat, LOC100363434, Timp2, Ipo7, Hp, Bsg, Spp1, Il15, Acox1, Ctdsp1, Ifitm10, Cox6a2, Myh6, Svil, Bmal1, Mdh2, Arl4a, Got2, Itgb1, Taf6

Down-regulated or lower (329):
Acsl6, Actb, Actc1, Actg1, Adk, Ak1, Ak3, Akr1a1, Akr1b1, Akt1, Ampd1, Anxa5, Anxa6, Aph1a, Aprt, Aqp1, Arf1, Arf4, Asb2, Asph, Atp1b3, Atp5f1a, Atp5f1b, Atp5f1c, Atp5f1d,
Atp5f1e, Atp5mc1, Atp5pb, Atp5po, Azin1, B2m, Becn1, Bgn, Bhlhe41, Btg2, Cacna1s, Cacna2d1, Cacng1, Calm1, Calm2, Capn3, Capn6, Capza2, Cav3, Cd48, Cd74, Cd81, Cdc37, Cdc42, Cdc42ep3,
Cgrrf1, Chrna1, Chrnb1, Cited2, Clcn1, Cltc, Clu, Cnn3, Coa5, Col15a1, Col1a1, Col1a2, Col3a1, Col5a1, Cox4i1, Cox6a1, Cox7a2, Cox7a2l, Cox7b, Cox8a, Coxfa4, Cpa1, Cpe, Cpq, Crp,
Cs, Csde1, Csrp1, Cxcl14, Cyb5r1, Cyc1, Cycs, Dab2, Dbp, Dcn, Ddit3, Dhrs7c, Dlk1, Dlst, Dnaja4, Dnpep, Dynll1, Edf1, Eef1a1, Eef1g, Eif4g2, Eloc, Emp1, Eno1, Eno3,
Fbxw5, Fdft1, Fhip2b, Fn1, Foxn3, Fstl1, Ftl1, Fxyd1, Gnb2, Gng5, Gpc1, Gpd1, Gpd2, Gpx1, H1f0, H19, H2az1, HBA1, Hbb-b1, Higd1a, Hikeshi, Hnrnpa2b1, Hsd11b1, Hspb6,
Hspd1, Idh2, Igfbp5, Jph2, Jun, Kcnc4, Kcnj11, Lamtor1, Larp1b, Ldha, Lgals1, Hbbl1, LOC100362049, LOC100362110, Rps24l7, Rpl19l4, LOC100366233, LOC257642, Micos13, LOC361942, LOC499182, LOC499355, H2az2, Zfp106, LOC688090,
Lum, Map2k6, Mapk6, Mapkapk2, Masp1, Mfn2, Mgp, Mgst3, Mllt3, Mmp23, Mpc1, Mpst, Mrfap1, Mrpl11, Mrps14, mt-Atp6, mt-Co1, mt-Co3, mt-Nd2, mt-Nd4, Myadm, Mybph, Myh2, Myh3, Myh4,
Myl1, Myl12a, Myl2, Myl4, Myl6, Myl6b, Myl9, Mylk2, Myog, Nap1l4, Ndufb11, Ndufb3, Ndufb5, Ndufb6, Ndufb8, Ndufb9, Ndufc1, Ndufc2, Ndufs5, Ndufs8, Nedd4, Neu2, Nfix, Nfyc, Nphp1,
Nr1d1, Nr1d2, Nr4a1, Nrp1, Nudt4, Oaz1, Oxr1, P4ha1, P4hb, Pabpc4, Padi2, Park7, Pcolce, Pdhb, Pdia6, Pdk4, Pdlim1, Pebp1, Pfkm, Pfn1, Pgk1, Phka1, Phkg1, Pik3cd, Pkia,
Postn, Ppia, Ppib, Ppif, Ppp1ca, Ppp3ca, Ppp3r1, Prkar1a, Ptma, Ptn, Ptp4a2, Ptpn3, Pvalb, Rab28, Rcn3, Hmgb2l2, RGD1562409, Rpl10a, Rpl11, Rpl13a, Rpl27, Rpl27a, Rpl3, Rpl39, Rpl3l,
Rpl4, Rps15a, Rps16, Rps17, Rps18, Rps23, Rps25, Rps27a, Rps27l, Rps29, Rps3, Rps4x, Rps8, Rpsa, RT1-Ba, RT1-CE12, RT1-Cl, RT1-Da, Scn1b, Sdha, Sec61b, Selenow, Sem1, Serbp1, Serinc1,
Serpine2, Serpinh1, Sgk1, Sh2b2, Sh3kbp1, Slc25a11, Slc25a3, Slc25a4, Slc25a5, Slc25a51, Slc37a4, Smad3, Snrpb, Snrpn, Sparc, Sparcl1, Srpx, Srsf5, Stmn1, Tcap, Tcp11l2, Tecr, Timm17a, Timm23, Tma7,
Tmbim6, Tmed2, Tmem126b, Tmem59, Tmsb10, Tnfrsf21, Tnni1, Tnni2, Tomm20, Tpi1, Tpm2, Tpt1, Ttc3, Tuba1a, Tuba1b, Tuba1c, Tuba4a, Tubb5, Uaca, Ubb, Ucp3, Uqcrc2, Vamp5, Vdac1, Vezf1,
Vim, Ywhab, Zfand6, Zfp394, Zftraf1
